Organism: Homo sapiens
Source: Enrichr library LINCS L1000 CRISPR KO Consensus Sigs
Set type: genes differentially expressed after knockdown, knockout, mutation or overexpression of the named gene
Resource: https://maayanlab.cloud/sigcom-lincs/#/Download

Up-regulated or higher (246):
A2M, ABCA1, ABCA8, ADA2, ADAMTS1, ADD3, ADGRG6, ADGRL2, ADGRL4, AFP, AHNAK2, AKAP12, AKR1C2, ALB, ALOX5, ANKRD11, ANO1, ANXA1, APOH, AQP1, AQP3, ARHGAP32, ARHGEF40, ASAP1, ATP1A2,
BACH2, BBOX1, BCAT1, C3, CA2, CALR, CASP2, CAV1, CD200, CD36, CD40, CD93, CDH19, CDH2, CDH5, CDKN1A, CEACAM1, CELF2, CES1, CFD, CFI, CHEK2, CHST15, CLDN10, CLDN5,
CNN3, CNOT4, COL3A1, COL6A1, COL9A3, CRABP1, CRABP2, CRYBG1, CSRP2, CSTA, CX3CL1, CX3CR1, CYB5R2, CYP4B1, DEFB1, DEPP1, DHRS2, DMD, DNMT3A, DOK5, DPYD, DZIP1, EDN3, EGFL6, EIF2S3,
EIF5A, ELOVL2, EMP2, ERAP1, EYA2, F2RL1, FABP4, FABP5, FBN2, FGA, FGB, FGG, FHL1, FKBP5, FLRT3, FN1, FXYD3, FXYD5, FZD10, FZD6, GATM, GJA1, GLOD4, GNAS, GPC3,
GPM6B, GPX7, HAL, HBB, HEY1, HGF, HNRNPL, IFI16, IFI27, IFI6, IFITM2, IGF2BP3, IL1RN, ISG20, ITIH5, ITPKB, KCTD12, KIAA0040, KRT13, KRT14, KRT15, KRT23, KRT5, KRT7, LAMA2,
LAMA4, LAMB1, LAMP3, LPL, LRRC17, LUM, MAGEA3, MAGEA6, MAL, MAOB, MATN2, MCOLN3, MECOM, MEOX2, MGLL, MGP, MIA, MKNK2, MMD, MME, MMP16, MOXD1, MPZL2, MREG, MSR1,
MSX1, MT1E, MT1F, MT1G, MT1H, MT1HL1, MT1X, MT2A, MTUS1, MX1, MX2, NDN, NETO2, NID1, NOLC1, NRCAM, NREP, NRN1, OGN, OLFML3, OXTR, PALMD, PAPSS2, PBX3, PCM1,
PDZD2, PEG10, PELI1, PLCB1, PLLP, PNMA2, POSTN, PPP1R3C, PRAME, PRKCA, PTBP2, PTPRZ1, PTX3, PXDN, RBBP4, RBMS1, RBP1, RBP4, RGCC, RGS4, ROBO1, RPS6KA2, S100B, SCGB1D2, SCGB2A1,
SCGB2A2, SCUBE2, SELE, SERPINB2, SFRP1, SGCE, SLC47A1, SLPI, SORBS1, SOX11, SOX17, SPARC, SPRR3, SPTBN1, SRGN, SRPX, SSPN, SSR3, STC2, STK10, SYBU, SYNM, TAC1, TACSTD2, TAGLN2,
TBC1D1, TEK, TF, TFPI, TFPI2, THBD, THBS2, TM4SF1, TMCC1, TNS1, TPM2, TRAF3IP2, TRIM22, TUBA1A, UBA6, UCP2, UGT2B28, VCAN, VCL, WWTR1, ZNF232

Down-regulated or lower (245):
ABCA2, ABCC10, ACSL5, ADAMDEC1, AGR2, ALDH3A1, AMD1, AMDHD2, AOC1, ARG1, ARHGAP22, ATP8A1, ATXN10, AURKA, BAG2, BANK1, BASP1, BATF, BIK, CA11, CADM1, CAMKK2, CASP10, CASP7, CCDC47,
CCDC85B, CCL19, CCL5, CD2, CD3D, CD8A, CDH11, CDH17, CDH3, CDR2L, CEACAM5, CEACAM6, CHN2, CHPF, CHST12, CIT, CKB, CKS2, CLCA1, CLCN3, CLDN3, CLDN4, CMTR1, CNPY3, COMP,
COXFA4, CPVL, CRLF1, CST3, CST7, CTSW, CXCL10, CXCL11, CXCL13, CXCL3, CXCL9, CYP1A1, CYP26B1, DEFA5, DEFA6, DEGS1, DMBT1, DNAJC12, DPM3, DSE, DYNC1LI2, ECI2, ELL2, ENC1, ENPP1,
ENPP2, EPHA4, EPHB2, ERMP1, ESRP2, ETS2, EXPH5, FAM53B, FIS1, FPR1, FTH1, FUCA1, GALC, GALNT1, GALNT3, GAPDH, GATA6, GCNT1, GLO1, GOLIM4, GRAMD4, GRHL2, GZMA, GZMB, GZMK,
HACD1, HCFC1R1, HNMT, HOPX, HOXC6, HSPA4L, IDO1, IGFALS, IL18, IL2RB, INPPL1, ITGAL, JMJD6, KIF5B, KLK6, KLRK1, LCN2, LLGL2, LMNA, MAP3K5, MAP7, MBP, MEA1, MMP12, MMP9,
MUC4, MXRA7, MXRA8, MYCL, MYRF, NDRG3, NEO1, NFATC3, NFKBIE, NKG7, NMU, NPM3, NPR3, NUCKS1, NVL, OARD1, PALLD, PCP4, PCSK1N, PDE4D, PDLIM3, PDZK1IP1, PEX6, PFDN4, PFKM,
PGGHG, PHACTR2, PHF1, PID1, PLA2G7, PLEK2, PLXNB2, POLG2, POLR1D, PPP3CA, PPP6R2, PRDX4, PRUNE2, PTGDS, PTK2, PTK7, PTMS, PTP4A2, RAB33A, RAD23B, RAP2A, RCHY1, REG1A, REG1B, REG3A,
RETREG2, RHOB, RHOBTB3, RNASE1, RNF19B, RNF43, RXRA, S100A12, SCO2, SFRP4, SGMS1, SHTN1, SIDT2, SKI, SLAMF7, SLC16A6, SLC27A2, SLC29A1, SLC2A1, SLC38A1, SLC44A4, SLC7A5, SLC7A8, SLCO1B3, SMPDL3A,
SORD, SOX9, SPATA20, SPINK2, SPINK4, STK26, SYNE1, SYNJ2, TARP, TBCD, TENT5C, TFF3, TGFBI, TM7SF2, TM9SF3, TMEM106B, TMEM106C, TMEM14A, TMEM14B, TMEM176B, TMPRSS2, TOB1, TOB2, TOX3, TPSAB1,
TPSB2, TRAPPC2L, TRIB2, TSC22D1, TSPAN6, TTC38, TUBB4A, TXNIP, TYMS, TYRO3, UBL3, USP48, VEGFA, WASHC3, WT1, XCL1, ZBTB18, ZBTB38, ZC3H12A, ZDHHC11

Set: STH
